Organism: Homo sapiens
Source: Harmonizome dataset Tahoe Therapeutics Tahoe 100M Perturbation Atlas
Set type: drug perturbation
Association: gene-drug perturbation associations by differential expression of gene following drug perturbation
Measurement: gene expression by RNA-seq

Increased expression (100):
- WSB1 (WD repeat and SOCS box containing 1)
- NFAT5 (nuclear factor of activated T cells 5)
- KMT2C (lysine methyltransferase 2C)
- GAPDH (glyceraldehyde-3-phosphate dehydrogenase)
- ANKRD33B (ankyrin repeat domain 33B)
- CALR (calreticulin)
- PCLO (piccolo presynaptic cytomatrix protein)
- APP (amyloid beta precursor protein)
- MED13L (mediator complex subunit 13L)
- NCAM2 (neural cell adhesion molecule 2)
- HSP90B1 (heat shock protein 90 beta family member 1)
- FAF1 (Fas associated factor 1)
- PRRC2C (proline rich coiled-coil 2C)
- ADGRL2 (adhesion G protein-coupled receptor L2)
- FOXP2 (forkhead box P2)
- ZFAND3 (zinc finger AN1-type containing 3)
- NACA (nascent polypeptide associated complex subunit alpha)
- B4GALT5 (beta-1,4-galactosyltransferase 5)
- ZC3HAV1 (zinc finger CCCH-type containing, antiviral 1)
- PUM2 (pumilio RNA binding family member 2)
- TPT1 (tumor protein, translationally-controlled 1)
- TAS2R14 (taste 2 receptor member 14)
- RCOR1 (REST corepressor 1)
- SAMD4A (sterile alpha motif domain containing 4A)
- ZEB2 (zinc finger E-box binding homeobox 2)
- B2M (beta-2-microglobulin)
- FNDC3A (fibronectin type III domain containing 3A)
- NCOA2 (nuclear receptor coactivator 2)
- ZSWIM6 (zinc finger SWIM-type containing 6)
- DDIT4 (DNA damage inducible transcript 4)
- COL3A1 (collagen type III alpha 1 chain)
- RPL37 (ribosomal protein L37)
- TRA2A (transformer 2 alpha homolog)
- ARIH1 (ariadne RBR E3 ubiquitin protein ligase 1)
- DSCAM (DS cell adhesion molecule)
- POLR2A (RNA polymerase II subunit A)
- ATXN2 (ataxin 2)
- RPL31 (ribosomal protein L31)
- CDC14A (cell division cycle 14A)
- RERE (arginine-glutamic acid dipeptide repeats)
- GPHN (gephyrin)
- TTC28 (tetratricopeptide repeat domain 28)
- IFRD1 (interferon related developmental regulator 1)
- RPS8 (ribosomal protein S8)
- KDM3A (lysine demethylase 3A)
- MARCHF6 (membrane associated ring-CH-type finger 6)
- ISG15 (ISG15 ubiquitin like modifier)
- PHIP (PHIP subunit of CUL4-Ring ligase complex)
- SQSTM1 (sequestosome 1)
- DENND4A (DENN domain containing 4A)
- ERRFI1 (ERBB receptor feedback inhibitor 1)
- MAP4K4 (mitogen-activated protein kinase kinase kinase kinase 4)
- GOLGA4 (golgin A4)
- PARD3B (par-3 family cell polarity regulator beta)
- GLS2 (glutaminase 2)
- RPS12 (ribosomal protein S12)
- ELF2 (E74 like ETS transcription factor 2)
- RPL37A (ribosomal protein L37a)
- MORF4L2 (mortality factor 4 like 2)
- YWHAE (tyrosine 3-monooxygenase/tryptophan 5-monooxygenase activation protein epsilon)
- AKAP10 (A-kinase anchoring protein 10)
- C1orf21 (chromosome 1 open reading frame 21)
- DNAJC1 (DnaJ heat shock protein family (Hsp40) member C1)
- ARRDC3 (arrestin domain containing 3)
- PDE3A (phosphodiesterase 3A)
- LOC102724023 (glutamine amidotransferase class 1 domain containing 3B)
- YWHAG (tyrosine 3-monooxygenase/tryptophan 5-monooxygenase activation protein gamma)
- DYRK1A (dual specificity tyrosine phosphorylation regulated kinase 1A)
- PIK3R3 (phosphoinositide-3-kinase regulatory subunit 3)
- DOCK5 (dedicator of cytokinesis 5)
- RPL9 (ribosomal protein L9)
- FBXO11 (F-box protein 11)
- RBPJ (recombination signal binding protein for immunoglobulin kappa J region)
- KDM6A (lysine demethylase 6A)
- RPS3 (ribosomal protein S3)
- PRKAG2 (protein kinase AMP-activated non-catalytic subunit gamma 2)
- GPBP1 (GC-rich promoter binding protein 1)
- RBM20 (RNA binding motif protein 20)
- ITSN2 (intersectin 2)
- MAST2 (microtubule associated serine/threonine kinase 2)
- NCOA1 (nuclear receptor coactivator 1)
- SRPK2 (SRSF protein kinase 2)
- RREB1 (ras responsive element binding protein 1)
- MNAT1 (MNAT1 component of CDK activating kinase)
- SCD (stearoyl-CoA desaturase)
- SPAG9 (sperm associated antigen 9)
- SEMA3C (semaphorin 3C)
- RAPGEF2 (Rap guanine nucleotide exchange factor 2)
- INTS6 (integrator complex subunit 6)
- ID3 (inhibitor of DNA binding 3)
- EIF1 (eukaryotic translation initiation factor 1)
- RPS6KC1 (ribosomal protein S6 kinase C1)
- NIPBL (NIPBL cohesin loading factor)
- LIN28B (lin-28 RNA binding posttranscriptional regulator B)
- PPP6R3 (protein phosphatase 6 regulatory subunit 3)
- XPO1 (exportin 1)
- GBE1 (1,4-alpha-glucan branching enzyme 1)
- OPHN1 (oligophrenin 1)
- ARID2 (AT-rich interaction domain 2)
- PPP4R1 (protein phosphatase 4 regulatory subunit 1)

Decreased expression (100):
- VIM (vimentin)
- ITGAV (integrin subunit alpha V)
- HSPD1 (heat shock protein family D (Hsp60) member 1)
- CADM2 (cell adhesion molecule 2)
- ERBB4 (erb-b2 receptor tyrosine kinase 4)
- POTEF (POTE ankyrin domain family member F)
- PABPC1 (poly(A) binding protein cytoplasmic 1)
- PFN1 (profilin 1)
- CTNNA3 (catenin alpha 3)
- TMSB10 (thymosin beta 10)
- FNDC3B (fibronectin type III domain containing 3B)
- GPC3 (glypican 3)
- COL11A1 (collagen type XI alpha 1 chain)
- THBS1 (thrombospondin 1)
- CDH6 (cadherin 6)
- NUCKS1 (nuclear casein kinase and cyclin dependent kinase substrate 1)
- SLIT2 (slit guidance ligand 2)
- MKI67 (marker of proliferation Ki-67)
- TMSB4X (thymosin beta 4 X-linked)
- DST (dystonin)
- HNRNPU (heterogeneous nuclear ribonucleoprotein U)
- CENPF (centromere protein F)
- BAZ2A (bromodomain adjacent to zinc finger domain 2A)
- H1-0 (H1.0 linker histone)
- UACA (uveal autoantigen with coiled-coil domains and ankyrin repeats)
- PDIA3 (protein disulfide isomerase family A member 3)
- ARHGAP15 (Rho GTPase activating protein 15)
- CBX3 (chromobox 3)
- TOP2A (DNA topoisomerase II alpha)
- SLC38A2 (solute carrier family 38 member 2)
- EXOC4 (exocyst complex component 4)
- AHNAK (AHNAK nucleoprotein)
- ADAM9 (ADAM metallopeptidase domain 9)
- HSP90AA1 (heat shock protein 90 alpha family class A member 1)
- COTL1 (coactosin like F-actin binding protein 1)
- HSP90AB1 (heat shock protein 90 alpha family class B member 1)
- PEG10 (paternally expressed 10)
- NTM (neurotrimin)
- KPNB1 (karyopherin subunit beta 1)
- MARCKS (myristoylated alanine rich protein kinase C substrate)
- PAICS (phosphoribosylaminoimidazole carboxylase and phosphoribosylaminoimidazolesuccinocarboxamide synthase)
- MAP1LC3B (microtubule associated protein 1 light chain 3 beta)
- HCN1 (hyperpolarization activated cyclic nucleotide gated potassium channel 1)
- HMGA1 (high mobility group AT-hook 1)
- ATP5F1B (ATP synthase F1 subunit beta)
- RAI1 (retinoic acid induced 1)
- RAD51B (RAD51 paralog B)
- CCN2 (cellular communication network factor 2)
- DEK (DEK proto-oncogene)
- SAMD4B (sterile alpha motif domain containing 4B)
- PA2G4 (proliferation-associated 2G4)
- PTMA (prothymosin alpha)
- MYL12B (myosin light chain 12B)
- TEX11 (testis expressed 11)
- HMGB1 (high mobility group box 1)
- ANXA5 (annexin A5)
- LDHB (lactate dehydrogenase B)
- CCT6A (chaperonin containing TCP1 subunit 6A)
- SERBP1 (SERPINE1 mRNA binding protein 1)
- LIMS1 (LIM zinc finger domain containing 1)
- SHROOM3 (shroom family member 3)
- BAZ1B (bromodomain adjacent to zinc finger domain 1B)
- SLC5A3 (solute carrier family 5 member 3)
- SCAF11 (SR-related CTD associated factor 11)
- ACTG1 (actin gamma 1)
- TPM3 (tropomyosin 3)
- BSG (basigin (Ok blood group))
- MRPS30 (mitochondrial ribosomal protein S30)
- SMARCA1 (SNF2 related chromatin remodeling ATPase 1)
- ATF7IP (activating transcription factor 7 interacting protein)
- NPAS3 (neuronal PAS domain protein 3)
- UBXN4 (UBX domain protein 4)
- PDGFC (platelet derived growth factor C)
- DPYD (dihydropyrimidine dehydrogenase)
- DDX56 (DEAD-box helicase 56)
- HNRNPA2B1 (heterogeneous nuclear ribonucleoprotein A2/B1)
- YBX1 (Y-box binding protein 1)
- LAMC1 (laminin subunit gamma 1)
- VPS72 (vacuolar protein sorting 72 homolog)
- CAVIN1 (caveolae associated protein 1)
- RTN4 (reticulon 4)
- SF3B1 (splicing factor 3b subunit 1)
- PCBP2 (poly(rC) binding protein 2)
- HMGA2 (high mobility group AT-hook 2)
- ANP32B (acidic nuclear phosphoprotein 32 family member B)
- UPP1 (uridine phosphorylase 1)
- TUBA1B (tubulin alpha 1b)
- PPP1R12A (protein phosphatase 1 regulatory subunit 12A)
- CDH4 (cadherin 4)
- EMP1 (epithelial membrane protein 1)
- RAB3GAP2 (RAB3 GTPase activating non-catalytic protein subunit 2)
- WDR43 (WD repeat domain 43)
- ZNF608 (zinc finger protein 608)
- P4HB (prolyl 4-hydroxylase subunit beta)
- IMMP2L (inner mitochondrial membrane peptidase subunit 2)
- ALDH1A1 (aldehyde dehydrogenase 1 family member A1)
- MAGT1 (magnesium transporter 1)
- ARL6IP1 (ARL6 interacting reticulophagy regulator 1)
- SORBS2 (sorbin and SH3 domain containing 2)
- TPM4 (tropomyosin 4)

Set: Capmatinib_NCI-H661
Capmatinib perturbation in NCI-H661 cell line (Tahoe Therapeutics)
